Organism: Homo sapiens
Source: Enrichr library LINCS L1000 Chem Pert
Set type: genes differentially expressed after treatment with a drug or compound
Resource: https://clue.io/

Up-regulated or higher (221):
FOXF1, DPM2, ADCYAP1, CTBP1, PHKB, DSC2, COX16, CDC45, ADAM11, JUN, UBQLN2, DCT, PSMD9, SLC30A10, ACTG1, FFAR2, HIP1R, AP2S1, CACNA1D, HIC2, MPIG6B, BCR, GTF2IRD1, ELAC2, AK2,
PLXDC1, GRID2, GPATCH1, ERLIN1, MAIP1, PKP3, EGFR, CTSB, GZMA, PLXNA1, PTK2B, GCFC2, DNAJC9, CD40, LEPR, IKBKB, TRAPPC3, INVS, CCR9, SIKE1, DNMT3L, RAD50, FBXL6, CAMKK2, CBLL1,
CXCR4, ACSF2, ALDH7A1, EMC7, LAP3, REX1BD, ACAN, DNAH9, CDADC1, ARID1A, CLIP1, CPD, CXCR3, OXSR1, DCAF10, UBE2C, VAPB, GRM5, ARID5B, TGFB2, PRPH, CD6, HCRT, GNS, GPR107,
CEP63, CALM3, H2AZ2, NOTCH1, ABCA6, APOO, ADRA2A, TBXA2R, SLC22A1, SPACA9, CASP10, PUDP, CDHR1, CBX3, HIGD1B, COL1A1, BAIAP2, AGO2, ADAMTS7, TSKU, CCDC59, DKC1, IKBKE, PWP1, DHTKD1,
ADH5, NOS3, GREM2, CREB1, C11orf71, ATP1A1, CFH, REG1CP, GCAT, C5, CHMP4A, FOXRED2, HSD17B11, FAM53C, CDH3, AKR1C2, ADRA2B, ALG8, DHRS7, CERS4, ACTB, DYNC2LI1, CAV2, APOE, DCAF11,
TKFC, PRCP, ZWINT, RIMS2, BCL10, BEX4, RAP1GAP, CHEK1, ARID4B, RHOV, CASP1, AQP1, AURKB, PLS1, ACAP1, NAP1L1, SGF29, CYP2R1, AASS, HNRNPAB, DSTN, ACP1, ANKRD17, AP3S2, RARB,
CAPN10, VWA7, EIF2S2, BAP1, POU5F1P4, EPOR, MNAT1, GDI2, AKR1B1, FCGR2A, ASRGL1, CMC2, ANP32A, ABCF2, CA14, CEP83, TRAP1, SRGN, CHRNG, CORIN, IFI44L, SNCA, RFX1, COPS7A, HEMK1,
RPA2, ABCA5, RFPL2, CST8, CCNA2, ATP2C1, CAV1, BCKDK, ATXN10, MAGEB2, HFE, DPT, CCL25, CLP1, ACOX3, CD163, SYK, LRPAP1, PRKAG2, CYP2J2, HIGD2A, CALD1, CT62, CLCC1, CEP76,
BIRC5, CBX4, JPT2, FOXC2, ATP11A, LOXL1, CYLD, CALU, COL8A2, DRD2, CCDC144A, KIF5C, CROCC, HNF4G, POLD4, FSCN1, CHD8, PTGES, H4C4, CRCP, RNF34

Down-regulated or lower (160):
ACSBG1, C14orf93, TRAPPC6A, DDR1, DYNLL1, IGFBP6, NRSN2, ADH5, ANKLE2, CCL18, AURKA, KIAA0509, P4HA2, COX5B, ALAD, TCP11L1, CYP21A2, HSD17B12, PDE4DIP, TMEM109, NUP133, BTG2, TOR1A, ATF4, CNOT4,
DCAKD, APC2, COX6A1, RETREG2, C19orf53, METTL4, KATNA1, ADAMTS7, FLAD1, CDKN2D, HSP90AA1, RAB5IF, DLEC1, AMH, PTPRC, GFI1B, MAP4K4, HMGCS1, LINC01565, DNASE2, AVPR1A, ANKHD1, ATP6V1D, ALDOA, FHL1,
WDR83OS, LRRC41, CCT3, CDKL3, BAHD1, DOCK6, C22orf31, CADM4, ALX4, CAPN3, ANO10, SATB1, TBK1, ZDHHC6, GAPDH, CASK, CALHM2, API5, EVA1B, GOLPH3, NPY6RP, EML3, ALOX5, HNRNPH2, GJB5,
ELK4, LYRM1, ASB8, ARL1, ATP8B2, CGA, GPX7, CCNK, CDK5RAP3, APC, ADAM12, DZIP3, HTR5A, HS3ST3A1, H2AC4, B4GALT7, NPRL3, HAO1, ADGRE3, ADAM5, PSMF1, FMO6P, HPCA, EIF4B, H2AC6,
CLEC5A, ACTR5, TRIM2, AGER, IKBKE, CHI3L1, UFM1, COL11A2, ATXN2, ASTN1, HTRA1, GAS2L1, ADCK2, CYP2C9, ADGRB1, RPAP1, ANKRA2, ABCG1, EMC9, AMD1, GABPB1, FLJ11292, CCNB2, BCAP29, MEF2C,
CD80, KCND3, GHR, AHCYL2, APOBEC1, ZMYM2, PAICS, ASF1A, FKBP1A, CDC25C, PAFAH1B3, CSNK1G2, EPB41L1, CAPN9, GUCY1A2, LINC00652, HDLBP, GML, NRAS, CENPC, CYP1A1, ITSN2, ATP9A, LHX1, CYP2A7P1,
IHH, ARNT, MAPKAPK2, DSP, C6orf47, GRN, ACKR1, HLA-DMA, RETREG1, E2F3

Gene set: CPC006 PC3 24H-imd 0354-10.0
